Organism: Homo sapiens
Source: Harmonizome dataset LINCS L1000 CMAP Signatures of Differentially Expressed Genes for Small Molecules
Set type: small molecule perturbation
Association: gene-small molecule associations by differential expression of gene following small molecule perturbation
Measurement: gene expression by L1000 assay

Increased expression (37):
GSN P4HTM FOLR1 SLC1A4 CTTN IL6R TGFBR3 JAG1 CYP1B1 FYB1 CSRP2 TNFSF10 LPAR6 STAB1 1060P11.3 VWF PRUNE2 MXRA7 ELF1 MMP10 MVP TRAK2 ADGRE5 ARL6IP5 MAFF
GPX2 CCL19 ITK RUNX3 PRNP NFIB NELL2 IKZF1 ABCC1 STAT4 NTRK2 KLF9

Decreased expression (36):
BEX1, C1QTNF3, CADM1, CCNA2, CDC20, CEBPA, CLIC3, COL1A1, COL1A2, COL3A1, DCN, FASN, GRB14, HLA-DQA1, HMGB3, HP, IGFBP5, IGKC, IGL, JADE2, KCNJ15, KLK12, LUM, NNMT, NREP,
POLE2, POLG2, POSTN, PSRC1, RAD51C, RRM2, THBS1, TMEM97, TMSB15A, UBE2C, VCAN

Set: BRD-K99545815_PF-562271_HEPG2_24_h_3.33_um
